Gene list: BRD-K73394628
Species: Homo sapiens
Database: Harmonizome dataset LINCS L1000 CMAP Chemical Perturbation Consensus Signatures
Set type: small molecule perturbation
Association: gene-small molecule associations by differential expression of gene following small molecule perturbation
Measurement: gene expression by L1000 assay

Increased expression (191):
PEPD, SOX10, RAD54L2, ROPN1B, RUNX3, EPHB4, GSTZ1, IRX4, ZNF3, POLR2J4, CEBPA, CYP4F2, POLR2D, CCDC177, KCNK1, PRELID3B, PCDH9, RLBP1, ZNF778, AGGF1, DUSP21, MRPL35, TRAF4, BET1L, TM4SF4,
MIA, CAB39, CHCHD2, CABIN1, PAX3, PCDHA3, RAP2C, SLC25A5, LPAR2, USP13, CLK2, ISG20L2, ZNF343, KIF14, SLC25A20, NRN1, CCNC, ZDHHC14, HERC2P3, DDT, IL1R2, EXO1, CAV2, SNX11, FGB,
RDH16, GGCT, ITGA10, APOE, NAXD, SHMT1, INHBB, CAPZA2, CENPBD2P, ST3GAL6, PCMTD2, GNMT, AKAP13, ILKAP, THRB, SLC1A6, HPS5, PAX7, GPLD1, GPC5, MAGEA11, NKX3-2, NTNG1, GRAMD1B, GPR173,
KCNA2, MTMR6, MTCL2, C6orf62, PON1, GNL3, ZNF281, CTAGE11P, KRT81, AGXT, ZNF286A, FAM153A, SEC23IP, GSTA1, H4C7, NEIL3, CLUHP3, MAD2L1BP, PRR11, PELI1, C2orf72, MCHR1, ATAD5, BZW1, RPGR,
ERBB3, ILF2, GRIA1, GJC1, TIGAR, EXOSC4, IGFBP3, MIS18A, MAGOH, FKBP14, PIK3R3, GDF9, TTYH1, DCT, ARIH2, CSNK1A1, UBE2G2, LYRM2, SPTSSA, SS18L1, CCT6A, MST1, RBM25, RAB21, NXPH4,
NDUFAB1, SDS, N4BP2L2, MMP16, ENY2, CLDN14, UCKL1, GPHN, GCKR, SLC6A15, GPR37, DHFR, PPP1R1A, FAABTP, APBB3, ADK, SPP2, C1QL1, CHPF2, CAMK4, CALML5, STAG3, LCAT, NOTCH4, PCDHGC3,
TESC, TIMM17A, MICAL3, TRAPPC14, ZNF12, APOC1, CNIH4, ZNF654, SEC61G, UBE2E3, HTR1D, MCM3AP-AS1, WDR55, RGS17, CENPN, CSNK1G3, PIGH, MRM2, CLCN2, TENM1, NDUFA6, UBQLN4, PHEX, KCNE1, BFAR,
PSMA5, PCDHGA10, CAAP1, EN1, FLVCR2, CITED1, SEC23A, CNTN1, SMOX, AADAC, PTPRR, CETN3, RFC3, MATR3, ETFA, AFM

Decreased expression (234):
LAMA3, ANO10, PPP3CC, MAP2K5, ARHGAP1, PJA1, SMARCAL1, WFDC1, TBX2, ZEB2, VAV3, TBXA2R, SERPINB1, TRH, ACOX3, MSRB2, ARL2, MBOAT2, PAAF1, SLC44A4, ADD1, VPS33A, MAN2B2, R3HDM1, MAPK13,
PDZK1IP1, BABAM2, WFS1, TSR2, LUZP1, RHOBTB1, KCNJ15, KAT7, RNLS, SPAG4, GUCY1A2, SEC61A2, PEX14, P2RY14, ERLIN2, PLCB4, TNIP2, CCN3, P2RX4, BDKRB1, STAC, VPREB1, LXN, TGM2, PI3,
CD160, CDH6, OLFML1, TPSAB1, H2BC12, CCL11, TRMT1L, PSG7, TENM4, NBAS, LRRC32, NACA2, GZMH, BIN1, CERS6, TMLHE, STXBP2, NEU2, CXCR4, HIGD1B, PRRG1, AP1M2, TM9SF4, SLC28A1, CPQ,
PRKAA2, RCAN2, ADAMTS8, UPK1A, RRAS, PTGER2, TCTN1, HLA-A, TINAGL1, LCN2, CYBB, NXPE3, IL24, SLAMF8, DNAJC13, CD74, PDGFRB, FBXW4, JCHAIN, IL6, NOX1, NINJ2, NME5, COX15, TECPR2,
P2RX1, SLCO2A1, ZNF552, THADA, GOLGA1, TCFL5, MYL5, FHIT, MYLK, ITGA8, GP5, CCDC7, MEFV, AKAP8L, PTP4A2, HSPA1L, SLC48A1, LY6G6D, UCP2, SCN2B, VIM, TLK2, DCAF17, SOCS3, SERPINB6,
SUN2, RBPMS, SSH3, FGF17, CEP162, CSTPP1, NABP1, NSD2, GZMB, SLC39A8, PDE1A, VGLL3, DACT1, TNFRSF14, CTBP1, VAMP2, IL7R, CRIM1, SETD3, SCML2, PTGDR, MED13L, MAP4, RUSC1, ADRA2A,
ENTPD3, ASAH1, TXK, TEK, VWA8, HDAC6, PIH1D1, TTC27, ERAP1, SLC24A1, TOR4A, MORC1, HOMER2, SPINT1, ADAMTS1, PITX2, PPP3CA, APBB2, PDZRN4, TCTN2, ABCC4, IPCEF1, ORAI3, GZMA, MAN1A1,
NIPSNAP3B, POLA1, CFAP70, CNPPD1, CPA3, DES, OR7C1, ZNF528, RPH3AL, PF4, SERPINA1, PIP4K2A, BDH1, FOXF1, ARAF, ANXA11, H2AJ, XRCC1, DBR1, MILR1, S100A12, LY75, JCAD, PFKP, BANK1,
ZNF639, MPPE1, MTCH1, NACA4P, IGHMBP2, ABHD14A, GSTM5, TRAPPC6A, KCNJ12, EGFL6, FASLG, KLHL26, LRRK1, WDR1, IL7, HSD17B8, P4HTM, SCLY, P2RY13, FOS, HSPB8, TBC1D5, GYPE, CEACAM6, SLC4A1,
SERPINB4, VAMP3, KCTD14, TBC1D17, CDC42EP2, HSD17B14, CCL15, JUP, SNAP91
